# Cobimetinib_MIA PaCa-2

Organism: Homo sapiens
Source: Harmonizome dataset Tahoe Therapeutics Tahoe 100M Perturbation Atlas
Set type: drug perturbation
Association: gene-drug perturbation associations by differential expression of gene following drug perturbation
Measurement: gene expression by RNA-seq

Cobimetinib perturbation in MIA PaCa-2 cell line (Tahoe Therapeutics)

Increased expression (100):
GAPDH, DST, COL5A2, GPRC5A, GBE1, WARS1, SOD2, TP63, APOLD1, DPYD, ENO1, ANXA1, GNGT1, CFB, EGFR, EPHA4, PARP14, SEMA3C, STXBP5, RNF213, GCNT2, ANKRD12, MYOF, STAT1, BABAM2,
DSCAM, RPS8, ALDH1A1, TNFAIP2, SQSTM1, MBNL2, ARL6IP1, MBD5, TANC2, NAMPT, ZNF292, RPS12, SYNE2, BIRC3, ADAR, IFIT3, B2M, PTTG1IP, TNS3, PHF21A, AHNAK, PRELID2, TOP2A, YEATS2, CDK19,
STAT3, PTPRJ, KMT2C, DENND2B, MB21D2, IFIT2, ARRDC3, FAM13A, HSP90AB1, IFIT1, KLHL24, EPB41, PGK1, ISG15, ATRX, OGA, IFI6, PNISR, MT1E, RPS6, IFITM1, DENND5B, RPS3, CUL4B, BRINP3,
CEP350, NUCKS1, CD109, RSAD2, MAML2, P4HA1, MEF2A, BCAS3, ADGRG6, ZMYND8, WTAP, RPS2, TRERF1, LIMA1, NIPBL, GNPDA1, DDIT4, RPL23, RAD51B, SET, TMEM123, AKAP9, HIF1A, BPTF, SMYD3

Decreased expression (100):
SLC4A7, TM4SF1, CAPRIN2, CD44, SRGAP1, FMNL2, HSP90B1, EGR1, TMSB10, WWTR1, RAB7A, ERRFI1, MACF1, VIM, PSD3, APP, PDE10A, PTPN12, SMURF2, NFAT5, ZDHHC14, PHLDA1, ARHGAP5, TOP1, HMGA1,
P4HB, HIVEP3, HSP90AA1, PTMA, ITGB1, POTEF, BCAR3, UAP1, IMMP2L, CMIP, TNFRSF6B, NT5E, TXNRD1, HSPA9, NPAS2, SPRY4, SERPINE1, GCLM, HSPA5, ITPR3, KMT2E, FOSL1, RAI1, FLNB, PTK2,
THSD4, TSC22D1, PYGL, IARS1, TMEM41B, RABGEF1, IL1RAPL1, RASSF8, IGF2BP2, MCTP1, SMURF1, LRRFIP1, SPRED2, OSBPL8, EZR, ZEB1, ASAP2, ANKRD11, SLC20A1, JUN, RAP2B, PYGB, RTTN, SDK1, NHSL1,
NAV2, CXCL8, ACTN1, TGM2, MYC, JMJD1C, LOC112694756, NUP58, WDR43, AGAP1, MCL1, YWHAQ, UPP1, USP36, PRRC2B, CDK6, FBXO11, MAP1LC3B, TFRC, LOC102724023, ERO1A, PPP2R2A, KPNA4, ZSWIM6, SRRM2
